# TFPI2

Organism: Homo sapiens
Source: Harmonizome dataset LINCS L1000 CMAP CRISPR Knockout Consensus Signatures
Set type: gene perturbation
Association: gene-gene associations by differential expression of gene A following perturbation of gene B
Measurement: gene expression by L1000 assay

tissue factor pathway inhibitor 2. This gene encodes a member of the Kunitz-type serine proteinase inhibitor family. The protein can inhibit a variety of serine proteases including factor VIIa/tissue factor, factor Xa, plasmin, trypsin, chymotryspin and plasma kallikrein. This gene has been identified as a tumor suppressor gene in several types of cancer. Alternative splicing results in multiple transcript variants. [provided by RefSeq, Aug 2012] (NCBI Entrez Gene Database, 7980)

Increased expression (249):
SYNGR3, NEFH, PRKCA, MAGEA3, LTF, ADI1, TARP, CX3CR1, ID4, CSRP3, PLCB1, GPM6B, MAL, SLC39A4, PUF60, PI3, TSPAN8, DEFB1, SORL1, GAP43, ENO2, LCP1, CSGALNACT1, SERPINE2, CSRP1,
MPP1, MAGEA12, PAK1, NELL2, ALOX5AP, HEPH, FOSL2, COQ8A, GLOD4, S100A7, XK, PIP5K1B, DIRAS3, CLIC3, ACOT7, DDX11, PLP1, DMXL1, SPINT2, RPS4Y1, CALB1, MYO1C, IL1B, MT1X, VSNL1,
ANO10, SFRP1, DLK1, GUCY2C, PHLDA1, LGALS3, FXYD3, TFF1, TYRP1, ERAP2, ALDH2, TRIB2, CLIC4, ACP3, ANXA1, KIFAP3, ANXA3, COG7, PER3, PLBD1, PLAUR, SEMA4D, ITK, RBM34, ZIC1,
TADA2A, CFI, APOBEC3B, EPAS1, ALAD, EIF1AY, SLC4A4, NDRG1, IL2RG, ANXA6, FOLR1, NIBAN1, LEF1, VCAN, GPR65, PRAME, TAX1BP3, TMX4, ATP6V0E2, LRRN3, GGH, DCXR, PFKP, RNASET2, NFE2,
GALNT10, ADCY7, TMEM35A, GATM, FABP7, TCEAL2, PRF1, RALB, PIP4K2B, CTNNAL1, TATDN2, TARBP1, MNDA, MS4A3, SLC22A4, GSTA4, CD86, ITGAM, STXBP6, KIF5C, GZMB, GPI, SORD, GLIPR1, DMD,
TKTL1, NAV3, PIP4K2A, TFDP2, NAP1L3, LCP2, ATXN1, FEZ1, COLGALT2, EREG, SLC2A3, UCHL1, PTPRZ1, NEK7, BAG2, SERPINA1, DOK5, CD247, SMYD2, IL32, NDRG3, SLC4A1, ALOX5, HSPA12A, GPR171,
SELL, PGD, DHRS2, GNAQ, RGS4, RAB6A, ITM2A, IL2RB, CETN2, MAMLD1, FHOD3, ANPEP, PLEKHB1, SELPLG, PRKCH, ZFP36L2, KDM5D, ARID4A, CCR7, CDC20, LASP1, CAPRIN2, PPM1H, GBP2, CAPNS1,
DRC9, ZNF185, DPYD, FXYD5, NACC2, PDGFC, PELI2, HERC5, GPD1L, RPS6KC1, EXOSC4, SSBP2, RCAN1, SPOCK2, SLC2A1, IRF4, FAM111A, PADI2, SVIL, AOC1, CCK, CDH1, IFITM1, GALNT3, BCL11B,
STAT4, GALNT12, MSRB2, IQGAP2, SERPINB2, PDZK1IP1, ALAS2, EHBP1, TOP2A, GREB1, CST7, SASH3, DCP2, DLGAP5, LAPTM4B, DYNLT3, P3H2, CD3E, ADPRM, HK1, UBE2C, S100B, CRISPLD2, ARHGAP6, STEAP1,
BBOX1, SAMSN1, TUBA4A, TNFSF13, SEPHS1, C1QBP, AK4, SLC25A11, PTPN22, MT1G, HACD1, ANKRD13C-DT, KLK11, GSTP1, KCNJ16, ACSF2, CCNA2, RLN1, NMT2, MDK, GLDC, SMARCA2, EXTL2, NDP

Decreased expression (247):
GAPDH, MAP7, FABP4, CXCL14, TIMP3, DNAJA3, APOD, ASPN, CLEC2B, ADH1B, GUSBP3, MTUS1, SLC38A1, GREM1, ESR1, ADGRF5, NVL, NFKBIE, GPNMB, HSPA1A, ADIRF, MFAP5, SWAP70, RNASE1, DYNLL1,
CD52, FBXW12, MMP9, ZNF160, NNMT, TOX3, ZNF721, ZDHHC6, SPRY1, TCIM, SDC2, TSPAN13, LUM, GNG11, MYH11, CD36, CCL19, SPINK1, HOXC6, ATP8B1, WSB1, SLC16A6, CLEC3B, COMP, CILP,
PDGFRL, CCN2, RGS5, SCGN, FGFR1, ACKR3, CYB5A, FN1, CEACAM5, PTK2, GUCY1A1, ENPP1, BBX, EMP1, OSBPL10, DUSP1, MBL2, RAPGEF5, HAUS2, INSM1, PLEKHM1, ADAMDEC1, FBLN2, TCF4, SLC75A1,
PLIN1, AKR1C1, HPGD, SLCO4A1, ADCY9, EIF5A, CNIH4, CD79B, HSD17B2, PRR11, CXADR, PERP, ECM1, CALD1, PTGIS, CA12, ZNF611, LIMCH1, TPD52, TCEAL9, CYP2B6, KIAA0930, SLIT1, ZBTB20, PEG10,
FILIP1L, SCGB2A2, GAL, ARHGAP29, SRSF10, SERPINF1, MMP1, COL10A1, NPEPL1, DOCK9, KHDRBS3, DPT, CGA, ARPP19, BTG1, GEM, DNAJC12, DIP2A, POLR1B, C3, RBPMS, MGP, EMP2, ST6GALNAC5, ORC6,
SFRP4, SIK1, CD40, SLCO3A1, NEAT1, CTBP2, CTSK, MIR22HG, NFAT5, PDLIM3, DEGS1, ADM, CD72, TPSAB1, DUSP5, CELF1, DCN, SCARB2, NOTCH2NLA, CRK, PPP1R3C, VPREB3, PCLO, ADIPOQ, COL3A1,
SFTPB, TSPAN12, ETS2, PON3, DRAM1, PLIN2, JUP, REEP1, PLA2G4C, RGCC, USP7, AGAP1, SIX1, SEMA6A, PELI1, MXRA5, SCGB1D2, UPK1B, ACSL5, PAPSS2, PNN, TAOK1, CD163, COL1A1, LYPLA1,
AKR1C2, BANP, NDUFB8, NBPF10, PHACTR2, MYO1B, MREG, HOXC10, CLDN4, TFPI2, HELLS, RPS14P3, TUBB6, BAZ2A, SLC29A1, TNFAIP6, SVEP1, ISL1, BRD2, SLC34A2, SLC35D1, SOX11, VIM, FGL1, FOXF1,
LDOC1, SPOCK1, ZMYND8, FASN, SLIT2, MOB4, GTF2H3, GNAS, MFHAS1, PROCR, FARP1, TIAL1, INPP5A, NDUFA6, MEOX2, MARK1, SCD5, FOSB, SCAF4, ATP5ME, CRABP2, RAP2A, SGCE, AOC3, LHFPL6,
AQP1, SGK1, EHF, PTPN13, WEE1, LTB, ATP6V1G1, NTAN1, ZNF224, ELOVL5, PLA2G7, KCNS3, CYP4B1, ITIH5, AKIRIN1, GLA, ZNF264, ZNF587, PXDC1, CCL21, MCM2, CPE

Link: https://ncbi.nlm.nih.gov/gene/7980
